# BA-19-VU85_1uM

Organism: Homo sapiens
Source: Harmonizome dataset NIBR DRUG-seq U2OS MoA Box Gene Expression Profiles
Set type: drug perturbation
Association: gene-drug perturbation associations by differential expression of gene following drug perturbation
Measurement: gene expression by RNA-seq

Dose=1uM, Irbesartan, Angiotensin AT1 Antagonists targeting AGTR1 (Novartis, 3749)

Increased expression (15):
PPDPF, TNNT1, RPL32, SF3B6, TIMM8B, YWHAZ, EIF4E2, SNRPD2, WBP1, EDC3, PPP2R1A, LAS1L, EEF1A2, EIF3H, CMTM6

Decreased expression (36):
- JPT1 (Jupiter microtubule associated homolog 1)
- GMPR2 (guanosine monophosphate reductase 2)
- TUBA1B (tubulin alpha 1b)
- RPL19 (ribosomal protein L19)
- UQCRQ (ubiquinol-cytochrome c reductase complex III subunit VII)
- IFT20 (intraflagellar transport 20)
- ARL8B (ARF like GTPase 8B)
- GLT8D1 (glycosyltransferase 8 domain containing 1)
- RPS10 (ribosomal protein S10)
- PDCD10 (programmed cell death 10)
- RCAN2 (regulator of calcineurin 2)
- NDUFB11 (NADH:ubiquinone oxidoreductase subunit B11)
- PSMB1 (proteasome 20S subunit beta 1)
- SPC24 (SPC24 component of NDC80 kinetochore complex)
- NME1 (NME/NM23 nucleoside diphosphate kinase 1)
- PSMB2 (proteasome 20S subunit beta 2)
- C12orf43 (chromosome 12 open reading frame 43)
- TSG101 (tumor susceptibility 101)
- LDHB (lactate dehydrogenase B)
- PCNA (proliferating cell nuclear antigen)
- LRR1 (leucine rich repeat protein 1)
- SIVA1 (SIVA1 apoptosis inducing factor)
- TUBA1C (tubulin alpha 1c)
- CHCHD2 (coiled-coil-helix-coiled-coil-helix domain containing 2)
- RPL12 (ribosomal protein L12)
- JAGN1 (jagunal vesicle mediated transporter 1)
- ANAPC11 (anaphase promoting complex subunit 11)
- TBC1D2B (TBC1 domain family member 2B)
- NME1-NME2 (NME1-NME2 readthrough)
- DHX33 (DEAH-box helicase 33)
- YWHAB (tyrosine 3-monooxygenase/tryptophan 5-monooxygenase activation protein beta)
- OCIAD2 (OCIA domain containing 2)
- RPL13A (ribosomal protein L13a)
- CD63 (CD63 molecule)
- CMPK1 (cytidine/uridine monophosphate kinase 1)
- BANP (BTG3 associated nuclear protein)

Link: https://pubchem.ncbi.nlm.nih.gov/compound/3749
